Organism: Homo sapiens
Source: Enrichr library HDSigDB Human 2021
Set type: gene signatures collected for Huntington's disease research
Resource: https://www.hdinhd.org/

Genes (384):
AASS, ABCE1, ABCF2, ABCF2-H2BK1, ABHD4, ABHD5, ACTR3, ACTR3B, ADCK1, ADHFE1, ADIPOR1, ADIPOR2, ADSL, ALAD, ALDH1A1, ALDH1A2, ALDH1A3, ALDH1B1, ALDH2, ALG8, AMT, AP3B1, AP3B2, ARV1, ASL,
ASS1, AZIN1, AZIN2, BCAT1, BCAT2, BUB3, BUD31, CAP1, CAP2, CBS, CCNB2, CCT5, CCT8, CD2BP2, CDA, CDC123, CDYL, CDYL2, CEPT1, CERS2, CERS4, CERS5, CERS6, CFL1, CFL2,
CHPT1, CHURC1-FNTB, CIAPIN1, CMSS1, COQ5, COQ9, COX15, CPOX, CPS1, CS, CTDSP1, CTDSP2, CTDSPL, CTH, CWF19L1, CYB5B, CYC1, D2HGDH, DCAF13, DDX10, DDX17, DDX18, DDX27, DDX31, DDX3X,
DDX3Y, DDX5, DDX51, DDX52, DEPDC5, DGAT1, DHRS3, DHX15, DHX33, DKC1, DLAT, DMXL1, DNAJC19, DOHH, DOLPP1, DPH1, DRG1, DSTN, DUS1L, DUS4L, EEF1B2, EEF1D, EEF1G, EFTUD2, EID3,
EIF3C, EIF3CL, EIF3I, EIF4A3, EIF5A, EIF5A2, EIF5AL1, EMG1, ENO1, ENO2, ENO3, EXOC7, EXOSC5, FA2H, FBL, FBLL1, FDFT1, FHIT, FNTB, GALM, GAR1, GCSH, GGPS1, GLDC, GNL2,
GNL3, GNL3L, GPAA1, GRWD1, GTF2H2, GTF2H2C, GTF2H2C_2, GTPBP4, GTPBP8, H2AC20, H2AC21, H2AC4, H2AC8, H2AJ, H2AX, HDLBP, HEATR1, HEATR5B, HMBS, IMP3, IMPDH1, IMPDH2, ING4, ING5, IPO5,
ISCA1, IST1, ITPA, KTI12, LCMT2, LSS, MAGT1, MAT1A, MAT2A, ME1, ME2, METTL3, MLH1, MPC2, MRM1, MRM2, MTHFR, MYG1, NAA15, NAA16, NADK, NAF1, NAGS, NCAPH, NDOR1,
NGDN, NIFK, NMD3, NMRK2, NOC3L, NOL6, NOLC1, NOM1, NOP56, NOP58, NSA2, NSMCE4A, NUDT12, NVL, ODC1, OTC, OXA1L, PABPC1, PABPC1L, PABPC3, PABPC4, PABPC4L, PABPC5, PCSK9, PDSS1,
PDSS2, PEBP1, PEX11A, PEX11B, PGGT1B, PHB2, PHGDH, PIGC, PLA2G4C, PLAA, PM20D1, POLR1D, POLR1E, PPIP5K1, PPIP5K2, PPP3R1, PPP3R2, PPP4R3A, PPP4R3B, PPP4R3C, PRKACA, PRKACB, PRMT1, PRMT8, PRPS1,
PRPS1L1, PRPS2, PSMB4, PSMB6, PSMB9, PSMD2, PUDP, PUM2, PUM3, PUS1, PUS3, PUS7, RACK1, RANBP6, RANGAP1, RBBP5, RCL1, REV1, RIDA, RPAP1, RPIA, RPL11, RPL12, RPL13, RPL14,
RPL17, RPL21, RPL31, RPL5, RPL6, RPL7A, RPLP0, RPLP0P6, RPLP2, RPN1, RPS25, RPS3A, RPS7, RPSA, RPSA2, RRAGA, RRAGB, RRAS2, RRM1, RRN3, RRN3P2, RRP9, RSL1D1, RSL24D1, SACM1L,
SDAD1, SDS, SDSL, SEC13, SEC22B, SEC61A1, SEC61A2, SELENOI, SF3B3, SFXN3, SFXN4, SFXN5, SHMT1, SHMT2, SHQ1, SLC13A5, SLC16A10, SLC16A11, SLC16A12, SLC16A13, SLC16A2, SLC16A3, SLC16A5, SLC16A6, SLC16A7,
SLC25A1, SLC25A10, SLC25A20, SLC25A21, SLC25A29, SLC25A34, SLC25A35, SLC30A1, SLC30A10, SLC35E1, SLC35F5, SLC36A1, SLC36A4, SLC66A1, SLC7A10, SLC7A11, SLC7A13, SLC7A5, SLC7A6, SLC7A7, SLC7A8, SLC7A9, SNX25, SPOUT1, SQLE,
STIMATE, SURF6, TBC1D20, TCEA1, TCEA2, TCEA3, TEX10, TGS1, TIA1, TLCD4, TM9SF2, TM9SF4, TRMT11, TRMT44, TRMT6, TRMT61A, TSEN2, TSR3, TTC4, TUBA1A, TUBA1B, TUBA1C, TUBA3C, TUBA3D, TUBA4A,
TUBA8, TUBB, TUBB1, TUBB2A, TUBB2B, TUBB4A, TUBB4B, TUBB6, TUSC3, TYW2, UBA1, UBA7, UBE2C, UBE2R2, UGP2, UMPS, UPF1, USP22, USP27X, UTP14A, UTP14C, UTP15, UTP18, UTP23, UTP6,
VAPA, VAPB, WDR12, WDR3, WDR36, YIF1A, YIF1B, YWHAE, ZNF593

Set: Genes Up-Regulated In Mbf1 Suppressor Deletion In Htt103Q Yeasts Vs Control Htt25Q Strain GSE18644
Study: GSE18644
